Organism: Homo sapiens
Source: Enrichr library RNAseq Automatic GEO Signatures Human
Set type: genes differentially expressed between conditions of a GEO RNA-seq study

Up-regulated or higher (250):
AARS1, ABHD14B, AC110615.1, AC138969.4, AC240274.1, ACAD11, ACADVL, ADM2, AGR2, AJUBA, AKR1C2, ALAS1, ALDH2, ALDH3A2, ANAPC16, ANGPT2, AP000769.1, ARHGEF2, ASNS, ASNSP1, ASS1, ATF3, ATF4, ATF5, ATP1B1,
ATP2C2, ATXN1, BAMBI, BCL11B, BEST1, BEX2, BEX4, CAMK2N1, CAPN5, CARS1, CBS, CBX4, CCDC159, CCNL2, CCPG1, CD55, CD63, CDKN1A, CEBPB, CEBPG, CFAP69, CH17-5A7.1, CHAC1, CHMP2A, CHMP4C,
CHPF, CIRBP, CLDN7, COL16A1, COPE, COPG1, CRAT, CT476828.20, CTH, DBN1, DBNDD1, DDIT3, DDIT4, DHRS3, DIO3, DMGDH, DNAJC10, DNASE2, ECHDC2, EDF1, EEF1A2, EEF2, EEIG1, EIF1, EIF4EBP1,
EME2, ENTPD3, EPHX1, ERP29, ESRP1, FAM219B, FIBIN, FKBP2, FTH1, FTL, FURIN, GABARAPL1, GARS1, GDF15, GFPT1, GHITM, GOLM1, GPNMB, GPT2, GRB10, GRIPAP1, GSTK1, GTPBP2, H2AC18, HAX1,
HERPUD1, HINT2, HMOX1, HSPA9, ICA1, ID1, IDH1, IFRD1, ISCU, ISG20, KCNG1, KDM6B, KIFC2, KLHDC7B, KLK4, KRTCAP2, LARP6, LASP1, LENG8, LLNLF-173C4.2, LMO4, LONP1, LRRC75A, LRRC8D, MAP1LC3B,
MARS1, MBD6, ME1, MIA2, MIDN, MKNK2, MLPH, MMP24OS, MOCOS, MT1G, MT1X, MT2A, MTHFD1L, MTHFD2, MYL5, NARS1, NBR2, NEBL, NIBAN1, NIPSNAP3A, NOP53, NPDC1, NPIPA1, NPIPB3, NUCB2,
NUPR1, OGT, PABPC1L, PCK2, PCSK5, PHGDH, PHYKPL, PKD1, PLD3, PPDPF, PPM1M, PRDX5, PRSS8, PSAT1, PYCR1, PYGB, QSOX1, RAB24, RAB25, RAB39B, RACK1, RBCK1, RCN1, RNF187, ROCK1P1,
RP11-1212A22.4, RP11-452N17.1, RP11-466H18.1, RPL12, RPL13, RPL27A, RPL3, RPL8, RPLP1, RPLP2, RPS2, RPS4Y1, RPS6KA2, RTN3, S100P, SARS1, SAT1, SEL1L3, SELENBP1, SEPHS2, SEPTIN5, SESN2, SH3GLB2, SHMT2, SIAH1,
SLC1A4, SLC1A5, SLC25A36, SLC25A6, SLC31A1, SLC38A10, SLC3A2, SLC48A1, SLC6A9, SLC7A11, SLC7A5, SMN1, SNHG32, SPATA20, SQSTM1, SSR2, STARD10, STC2, STYXL2, SULT1A1, SVIL, SYTL1, TCEA1, TES, TGM1,
THBS3, TMC4, TMEM125, TMEM267, TMSB4X, TNFSF15, TP53INP1, TRIB3, TRPV6, TSC22D3, TSPYL2, TWF2, UBXN1, VEGFA, WARS1, WDR45, XBP1, XPOT, YARS1, ZACN, ZFAND3, ZNF419, ZNF773, ZSCAN18, ZYX

Down-regulated or lower (250):
ABCC4, ABHD2, AC096949.1, ACACA, ACSL3, ANAPC1, ANLN, ARHGAP11A, ASCC3, ASF1B, ASPM, ATAD2, ATP13A3, AURKA, BDP1, BIRC5, BLTP2, BRCA1, BRCA2, BRI3BP, BUB1, BUB1B, C1orf116, C4orf46, CBX5,
CCNA2, CCNB1, CCNE2, CDC25A, CDC45, CDC6, CDC7, CDCA2, CDCA5, CDCA8, CDK1, CDK2, CENPE, CENPF, CENPU, CHAF1A, CHEK1, CIP2A, CKAP2, CKAP2L, CKAP5, CKS2, CLSPN, CSE1L, DCK,
DDIAS, DDX21, DDX3X, DEK, DEPDC1, DEPDC1B, DHCR24, DHFR, DHFRP1, DHX15, DIAPH1, DIAPH3, DLGAP5, DNMT1, DOCK7, DSC2, DSEL, DSG2, DTL, E2F1, E2F7, E2F8, ECT2, EFNA5, EHF,
ELL2, ELOVL5, ELOVL7, ESCO2, EXO1, F5, FADS1, FADS2, FAM111B, FANCD2, FANCI, FASN, FAT1, FEN1, FIGNL1, FIRRM, FKBP5, FRYL, FZD5, G2E3, G3BP2, GEMIN4, GINS1, GINS2, GINS4,
GMNN, GNB4, GSR, GSTCD, GTF2H2C, GUCY1A1, HACD2, HEATR1, HERC3, HMGCR, HMMR, HNRNPF, HSP90AA1, HSPH1, IGF1R, INCENP, INSIG1, IPO11, IQGAP2, KAT6A, KIF11, KIF14, KIF20A, KIF20B, KIF23,
KIFC1, KNL1, KNTC1, KPNA2, LDLR, LMNB1, LRRC58, MAD2L1, MCM10, MCM2, MCM3, MCM4, MCM5, MCM6, MCM7, MCM8, MDC1, MELK, MKI67, MPHOSPH9, MSH6, MTHFD1, MYBL2, MYCBP2, MYO1B,
NAA15, NCAPD2, NCAPD3, NCAPG, NCAPG2, NCAPH, NDC1, NDC80, NEDD1, NEMP1, NKX3-1, NUP153, NUP155, NUP160, NUP188, NUP205, NUP98, NUSAP1, ORC1, PBK, PCNA, PDLIM5, PHTF2, PIGW, PNP,
POLA1, POLA2, POLE3, POLQ, PRC1, PRKDC, PRR11, PRRC2C, RAB3B, RACGAP1, RAD1, RAD21, RAD51AP1, RAD54L, RBL1, RBM12, RFC1, RFC3, RFC5, RFWD3, RHOU, RIF1, RP13-1032I1.10, RRM1, RRM2,
SACK1D, SACS, SCD, SELENOI, SELENOP, SERINC5, SFXN1, SHCBP1, SLC16A6, SLC29A1, SLC4A4, SLC4A7, SLC5A3, SMC1A, SMC2, SMC4, SMCHD1, SPAG5, SPDL1, STIL, TACC1, TCF19, TFAM, TFRC, TICRR,
TIMELESS, TMEM97, TMPO, TOP2A, TOPBP1, TPX2, TTF2, TTK, TUBA1B, TUBB, TXNIP, TYMS, UBE2T, UHRF1, USP1, UTP20, UTRN, WDHD1, XRCC2, ZDHHC20, ZFYVE16, ZNF367, ZNF714, ZWILCH, ZWINT

Gene list: Genes Regulated Coup-Tfii Inhibitor GSE142475 1
Study: GSE142475
